# CPC004 HA1E 24H-sirolimus-10.0

Organism: Homo sapiens
Source: Enrichr library LINCS L1000 Chem Pert
Set type: genes differentially expressed after treatment with a drug or compound
Resource: https://clue.io/

Up-regulated or higher (41):
IL16, PRAMEF11, ALG12, COL1A2, PPP1CA, RBFOX1, PPIA, DDR2, CGGBP1, PTMA, SPICE1, ENDOU, NPDC1, PPP2R5B, APOB, PGAM1, PTK2B, CAPG, ALDH3A1, ARHGAP25, PPFIBP2, SYNGR3, ACSF2, LIMK1, CHAC1,
HNRNPA3, HSPH1, SLC14A2, ADRA1A, KIF1B, PPP2R5C, APOE, SIGLEC8, PNLIPRP2, HILPDA, JUN, IGHM, SLC30A3, YIPF1, FOXC2, IL12A

Down-regulated or lower (96):
- ABAT (4-aminobutyrate aminotransferase)
- ADAM20 (ADAM metallopeptidase domain 20)
- ADH5 (alcohol dehydrogenase 5 (class III), chi polypeptide)
- ADRB3 (adrenoceptor beta 3)
- ADSL (adenylosuccinate lyase)
- AKR1C1 (aldo-keto reductase family 1 member C1)
- AKT1 (AKT serine/threonine kinase 1)
- AMOT (angiomotin)
- AQP1 (aquaporin 1 (Colton blood group))
- ARHGAP28 (Rho GTPase activating protein 28)
- ARHGAP35 (Rho GTPase activating protein 35)
- ARID1A (AT-rich interaction domain 1A)
- ASIC2 (acid sensing ion channel subunit 2)
- ATP6V0A2 (ATPase H+ transporting V0 subunit a2)
- ATP6V1D (ATPase H+ transporting V1 subunit D)
- BAP1 (BRCA1 associated deubiquitinase 1)
- BEX4 (brain expressed X-linked 4)
- BRAP (BRCA1 associated protein)
- BZW1 (basic leucine zipper and W2 domains 1)
- C14orf93 (chromosome 14 open reading frame 93)
- CA12 (carbonic anhydrase 12)
- CARMIL1 (capping protein regulator and myosin 1 linker 1)
- CCL18 (C-C motif chemokine ligand 18)
- CD28 (CD28 molecule)
- CDC14B (cell division cycle 14B)
- CDK2 (cyclin dependent kinase 2)
- CDKN2D (cyclin dependent kinase inhibitor 2D)
- CEP135 (centrosomal protein 135)
- CIZ1 (CDKN1A interacting zinc finger protein 1)
- CLDN7 (claudin 7)
- CLINT1 (clathrin interactor 1)
- CLTA (clathrin light chain A)
- COCH (cochlin)
- COLGALT2 (collagen beta(1-O)galactosyltransferase 2)
- CRISP1 (cysteine rich secretory protein 1)
- CYSLTR2 (cysteinyl leukotriene receptor 2)
- DAG1 (dystroglycan 1)
- DCK (deoxycytidine kinase)
- DLEC1 (DLEC1 cilia and flagella associated protein)
- DLG3 (discs large MAGUK scaffold protein 3)
- DOCK9 (dedicator of cytokinesis 9)
- EPS8L2 (EPS8 signaling adaptor L2)
- ERAL1 (Era like 12S mitochondrial rRNA chaperone 1)
- EXTL1 (exostosin like glycosyltransferase 1)
- FAIM (Fas apoptotic inhibitory molecule)
- FBXL12 (F-box and leucine rich repeat protein 12)
- FICD (FIC domain protein adenylyltransferase)
- FLJ42627 (uncharacterized LOC645644)
- GADD45B (growth arrest and DNA damage inducible beta)
- GET1 (guided entry of tail-anchored proteins factor 1)
- GGA2 (golgi associated, gamma adaptin ear containing, ARF binding protein 2)
- GHR (growth hormone receptor)
- GMNN (geminin DNA replication inhibitor)
- GOLPH3 (golgi phosphoprotein 3)
- GRID2 (glutamate ionotropic receptor delta type subunit 2)
- GRN (granulin precursor)
- HMGCS1 (3-hydroxy-3-methylglutaryl-CoA synthase 1)
- KCTD5 (potassium channel tetramerization domain containing 5)
- LHFPL6 (LHFPL tetraspan subfamily member 6)
- MAGEB2 (MAGE family member B2)
- NOTCH1 (notch receptor 1)
- NREP (neuronal regeneration related protein)
- ODR4 (odr-4 GPCR localization factor homolog)
- P4HA2 (prolyl 4-hydroxylase subunit alpha 2)
- PLEKHJ1 (pleckstrin homology domain containing J1)
- PLXDC1 (plexin domain containing 1)
- PLXNA1 (plexin A1)
- PYCR1 (pyrroline-5-carboxylate reductase 1)
- RBM12B (RNA binding motif protein 12B)
- RFPL2 (ret finger protein like 2)
- RIMS2 (regulating synaptic membrane exocytosis 2)
- RNASEH2A (ribonuclease H2 subunit A)
- RPA1 (replication protein A1)
- SIKE1 (suppressor of IKBKE 1)
- SIRT3 (sirtuin 3)
- SLC22A1 (solute carrier family 22 member 1)
- SLC25A16 (solute carrier family 25 member 16)
- SLC30A10 (solute carrier family 30 member 10)
- SLC38A6 (solute carrier family 38 member 6)
- SOX11 (SRY-box transcription factor 11)
- SPAG7 (sperm associated antigen 7)
- SPINK2 (serine peptidase inhibitor Kazal type 2)
- SPP1 (secreted phosphoprotein 1)
- SPPL2B (signal peptide peptidase like 2B)
- SRPK3 (SRSF protein kinase 3)
- SSBP2 (single stranded DNA binding protein 2)
- STAMBP (STAM binding protein)
- TARBP1 (tRNA guanosine 2 -O-methyltransferase TARBP1)
- TENT4A (terminal nucleotidyltransferase 4A)
- TIPARP (TCDD inducible poly(ADP-ribose) polymerase)
- TLCD3A (TLC domain containing 3A)
- TMED10 (transmembrane p24 trafficking protein 10)
- UBE2J1 (ubiquitin conjugating enzyme E2 J1)
- XBP1 (X-box binding protein 1)
- ZC3H7B (zinc finger CCCH-type containing 7B)
- ZSCAN12 (zinc finger and SCAN domain containing 12)
